Gene list: CPC008 VCAP 6H-ncgc00188488-01-10.0
Species: Homo sapiens
Database: Enrichr library LINCS L1000 Chem Pert
Set type: genes differentially expressed after treatment with a drug or compound
Resource: https://clue.io/

Up-regulated or higher (16):
AKR1C1 AMT ARHGAP35 ARPP19 BLK CD55 CRY2 DPYD GAP43 HDGFL3 HESX1 MYDGF OPLAH RETREG2 SMARCA4 SSTR3

Down-regulated or lower (30):
BICD2, GRK6, BCAR3, OR10J1, DDX31, CPN2, NEU2, NDUFS3, POU4F2, CTRB2, SLC14A2, COPS7B, COPS8, NPR1, EPOR, CAD, HUNK, ARIH1, BMP10, C1orf35, ZNF83, HUS1, DMWD, CLDN15, PRPF18,
ZNF821, NTRK2, APBA1, ZNF862, TAX1BP1
